# BRD-A01643550_PREDNISOLONE ACETATE_HA1E_6.0_h_10.0_um

Organism: Homo sapiens
Source: Harmonizome dataset LINCS L1000 CMAP Signatures of Differentially Expressed Genes for Small Molecules
Set type: small molecule perturbation
Association: gene-small molecule associations by differential expression of gene following small molecule perturbation
Measurement: gene expression by L1000 assay

Increased expression (56):
AHNAK2 FKBP1B PLBD1 RGS1 PER1 COPS7A SPON1 PTPRC SIK1 REEP1 SLC1A3 GCLC MUC5B NQO2 ANOS1 MAPKAPK5 CA1 IL7R IGHM HOPX VSIG4 ITGB2 MLF1 DEPP1 SRGN
CEP70 NARS1 NMU 1060P11.3 NFKBIA RGS2 FGL2 SERPINE1 ASRGL1 GADD45B TSC22D3 TXNIP CPM RTN1 SLA CP DUSP1 FPR1 FGR HBB FAIM ENO2 CLU WDR7 GLUL
CD163 CST3 RGCC NNMT C5AR1 GALNT1

Decreased expression (44):
MAF, STC1, POSTN, SVIL, PEG10, ROPN1B, EIF5, ANK2, IL13RA2, KRT19, SMARCC1, EIF5A, PLK2, PFKFB3, TFF1, CLEC2B, HOXC6, PLIN2, S100P, CRISP3, PXDN, PLAU, CXCL8, ASCL1, NR2F2,
ALDOB, CYBA, ALDH1A3, RHOBTB3, RUBCNL, SYNE3, CLTB, GABRP, CYP1B1, CAV1, SFRP1, CCND1, CDKN1B, FOSL1, FABP1, GOLGA8A, NET1, IGFBP5, RARRES1
